Gene list: CPC009 A375 6H-clopidogrel-10.0
Species: Homo sapiens
Database: Enrichr library LINCS L1000 Chem Pert
Set type: genes differentially expressed after treatment with a drug or compound
Resource: https://clue.io/

Up-regulated or higher (48):
- ADAM17 (ADAM metallopeptidase domain 17)
- AGPAT5 (1-acylglycerol-3-phosphate O-acyltransferase 5)
- ALDH1L1 (aldehyde dehydrogenase 1 family member L1)
- ARMH3 (armadillo like helical domain containing 3)
- ASB4 (ankyrin repeat and SOCS box containing 4)
- BRD3OS (BRD3 opposite strand)
- CD4 (CD4 molecule)
- CDK19 (cyclin dependent kinase 19)
- CLCNKB (chloride voltage-gated channel Kb)
- CSK (C-terminal Src kinase)
- DNAH3 (dynein axonemal heavy chain 3)
- GBE1 (1,4-alpha-glucan branching enzyme 1)
- HSPG2 (heparan sulfate proteoglycan 2)
- HTR5A (5-hydroxytryptamine receptor 5A)
- IL16 (interleukin 16)
- INF2 (inverted formin 2)
- ING1 (inhibitor of growth family member 1)
- IPO9 (importin 9)
- IQGAP1 (IQ motif containing GTPase activating protein 1)
- ITGB1BP1 (integrin subunit beta 1 binding protein 1)
- ITGBL1 (integrin subunit beta like 1)
- JMJD7 (jumonji domain containing 7)
- KDELR2 (KDEL endoplasmic reticulum protein retention receptor 2)
- KDM4A (lysine demethylase 4A)
- KLHDC8A (kelch domain containing 8A)
- KRT84 (keratin 84)
- LSM14A (LSM14A mRNA processing body assembly factor)
- MAPRE3 (microtubule associated protein RP/EB family member 3)
- MSX1 (msh homeobox 1)
- NUP133 (nucleoporin 133)
- PDE4DIP (phosphodiesterase 4D interacting protein)
- PDLIM4 (PDZ and LIM domain 4)
- PGM5 (phosphoglucomutase 5)
- PKP3 (plakophilin 3)
- PLA2G2E (phospholipase A2 group IIE)
- PPFIBP2 (PPFIB scaffold protein 2)
- PPIA (peptidylprolyl isomerase A)
- PPP1R14B (protein phosphatase 1 regulatory inhibitor subunit 14B)
- PPP2R5D (protein phosphatase 2 regulatory subunit B'delta)
- PRC1 (protein regulator of cytokinesis 1)
- PRR5 (proline rich 5)
- SNHG20 (small nucleolar RNA host gene 20)
- TALDO1 (transaldolase 1)
- TANC2 (tetratricopeptide repeat, ankyrin repeat and coiled-coil containing 2)
- TAPBPL (TAP binding protein like)
- TM4SF1 (transmembrane 4 L six family member 1)
- UBR7 (ubiquitin protein ligase E3 component n-recognin 7)
- XK (X-linked Kx blood group antigen, Kell and VPS13A binding protein)

Down-regulated or lower (29):
ABCF3, ADCY2, ARHGAP35, ASS1, BBX, BCR, BDH2, BNC1, BTC, CD69, CEACAM5, CEP83, CIB2, CYP1A1, DAXX, DHRS2, DPYD, ESS2, FAM120A, GP2, HLA-DMA, LPGAT1, UTP25, ZNF862, ZNF91,
ZSCAN12, ZSCAN16, ZYX, ZZEF1
